Gene list: PDK1 knockdown 96h HA1E
Species: Homo sapiens
Database: Enrichr library L1000 Kinase and GPCR Perturbations
Set type: genes differentially expressed after knockdown, knockout, mutation or overexpression of the named gene
Resource: https://clue.io/

Up-regulated or higher (300):
MGC2889, ING4, PDPR, INVS, ZNF430, CALY, KCNV1, PAPOLB, MLNR, MAPKAPK5-AS1, EXD3, SMIM2, ASPH, MRM1, CFAP68, NDUFAF7, BCL2, MYO5A, ADTRP, CARTPT, FRMD4B, FUT2, AKIRIN2-AS1, DLG4, ZNF407,
ZFR2, H4C1, LOC100294145, TTLL12, NPTX2, FBXO2, PCDHGA9, PLCB2, OR1F1, FAM215A, KLF17P1, CHAD, CHRNG, B3GALT5, H2AC4, TLE6, SLC39A9, ENPP4, POU4F3, TMPRSS6, ZNF471, MUSK, ZC3H7B, ITGA8, CNOT4,
SPINT1, NUP88, NPY4R, KCNIP2, OLIG2, POLG, HERC4, ZMYM1, RNF17, CPNE6, RIMS2, SPAG4, KRTAP9-9, PLXNB3, CLDN14, KLHL35, SP100, PCDHA3, RPL36A, PTGIR, KCNJ4, KRTAP2-4, ZNF33B, SLC9A2, XYLB,
G3BP1, TPX2, RBP4, RFPL1S, GUCA1A, TXNRD2, KRT19P2, GFM1, VPS13C, SPAG11A, HFE, CFAP70, AMELX, GNGT1, IPO8, ODAD2, POU1F1, DCLK2, DUX4L8, DRG2, HR44, ERC1, TAF9B, GRK1, CLDN17,
ULBP1, TK2, CHRNB3, VAC14, IL3, ENPP1, FBXO4, ACAD10, H4C7, PPBPP2, PIGL, RBMY2FP, LOC79999, TAS2R3, PCDH11Y, FAM135A, GART, ADGRV1, OR2F2, KLHL24, CFAP46, ZNF205-AS1, ZFHX2, STAT5A, USP29,
RHOH, ARB2A, RSL24D1, SQOR, PDE4DIP, ARL15, COQ8B, KIAA1654, MIP, RASAL2, CRACDL, OR7A17, FUZ, DDR1-DT, PCDHGB6, MS4A4A, SOX14, CRYBA2, EXT1, OR12D3, BRS3, IGSF9B, GUCY2F, GPATCH4, FBXW10B,
OR2J2, KRI1, BTC, ZBTB14, USP53, HCAR3, ABITRAM, NPAP1, H2BC3, CXCR3, KPNA1, PTH, REPS1, TTLL5, HPS6, CDX2, APOC3, CCL16, OR11A1, ZNF287, COPS7A, IFNA8, FETUB, FCGR1A, PCDH11X,
SOX18, CRYBB2P1, AOC4P, N4BP2L2-IT2, SLC26A1, DHX34, RRP9, ZNF14, OPN1SW, SECISBP2, ELOA2, RAB3GAP1, CYP2B6, SMG7-AS1, LRP1, LOC100130354, PDE8B, CACNA1B, HLA-DRB4, IFNA14, SLC25A30, EXTL1, RMC1, CYSLTR2, MIR622,
FGF20, DHX32, A4GNT, GSC2, OR3A2, DSCR4, RFPL1, LCOR, HCG9, MRE11, CHRNE, PKD2L2, TRIM48, DHX9, PARP11, LOC440792, TMCO6, GAD2, NR4A1, IFNA21, CACNB2, CD5, MKRN7P, SQLE, COL4A3,
DOK2, APOC4, MSH4, RAC2, DLGAP2, RPS2P45, CALCR, CCL24, JPH3, ZXDB, IFNA1, MAP3K20, THTPA, MBP, ANKRD26, TRIM10, BMP3, TEX41, TIMP2, DELEC1, BIN3-IT1, GIPR, L3MBTL1, UBE2D3, DLST,
GP6, PEG3, KCNMB2, CAV3, SUGP1, ENTREP2, KCNK13, HRH2, EDA, DNAJC6, CADPS, LPL, BTN2A3P, ELL2, TMEM121, PRKAR1B, VCX2, ARHGEF38, SPINT3, BAIAP2, ZNF345, WSCD2, CTAGE1, OR2H1, MTMR7,
INSIG1, SHH, ZNF480, TACR1, ZCCHC4, ZNF835, HCG4B, AGGF1, ST13, OR1G1, XRCC2, ATP8B3, CEND1, CACNG2, EIF4A2, SERPINB8, OLFM1, SLC25A16, MAPK8, PRKCE, RNASEL, RGS7, TRMT44, KRTAP1-1, P2RX2

Down-regulated or lower (300):
RFPL2 CD96 PFN1 CUTA SBF1 MED7 LIM2 ZNF3 TOP3A DLL3 SMARCD3 JAK3 CMA1 MKLN1 LBR PPIB ST8SIA5 ARL5A ADAMTS9 TOMM20 TAOK2 GPR135 RRAGA GOLGA1 EYA3
PNISR GNG12 CHST12 UBE2NL MDC1 PITX2 HMGXB3 TYW2 GABRA6 CACNG1 JCHAIN COQ7 RNPEPL1 TEDAR LTN1 CBX3 GTF2A2 SURF2 CEP350 RAPGEFL1 GDNF BRD2 GALK1 ZNF410 NDUFS7
VWA8 TEX13B MKS1 CRTAM FAT1 GAS7 BZW1 FBXO42 RSRC1 ATP6V0A1 SLC9A1 EXOSC10 TBX6 MMP26 PDXK BSPRY GAPDH AMH FARP2 APOBEC3C CRY2 MCAM PTCH1 OR12D2 PPP2CB
BTN2A2 SLC22A4 ASAP3 RAD51C ELOVL2 MCM3 ROS1 PRSS23 LORICRIN NEUROD4 MPP1 VCAN KAT8 LRCH3 AOC2 PKP4 SLC25A42 ELOVL1 HIF3A TNKS BCL7A NPLOC4 ANAPC5 ZNF592 COQ3
PDE4D FAM76A PIK3C2G MED16 GADD45A NRF1 TNPO3 SAGE1 SPATA2 MRPL28 HADHB GRK4 DPP3 PRDM16 SP140 MTA1 AACS STAB2 MNX1 IL36RN TCF3 GTF2E1 RNF216 LOC100131298 HPSE2
KCNC2 TEKT2 MT1X MITF PBOV1 NLRX1 SRRM1 RNF123 DPF2 TSKS STK25 KLHL4 PDE11A IFNA6 TUBGCP4 MLXIPL TES CNGB3 TCP10L3 CENPN FAIM2 SCNN1D ANAPC2 TMC7 ZBTB6
HIF1AN MAFB LRRC8E RAB1B CHCHD3 ZNF668 PSG9 HCFC1R1 OR2H2 TUBA1A PIN1P1 SIRT4 MFAP5 ANKRD27 MCM10 GAMT MTMR14 DZIP3 DNM1 CCN2 BZW2 DENND2A TP53BP1 SKP2 BMP8B
TRBV10-2 MYO1B ENDOG MGAM PLCH1 PPP2R5B OTULINL LOC729799 CDCA3 GALNT11 ASPA DCAKD PMS2P3 CHUK CSTPP1 SMAD9 SSR1 ABHD8 ELF3 JPH2 PEF1 NHEJ1 C10orf88 HGD SMIM7
PYGM TRBC2 YARS2 SLC7A5 EFCAB6 CEACAM3 DCX GOLIM4 HMGB1 CHRNA3 PHLDB1 IGFBP7 WNT1 CENPO RHBDD3 NPAS3 FZD2 RPRD2 HMOX2 PODXL2 BAIAP2L2 POLR3F VWA7 HTR1D APOL2
TUBG2 RPL13P5 CGGBP1 MTERF4 CYP51A1 CDC7 TSPAN4 CD72 PTTG3P CCDC70 POU6F1 NOX5 HMG20A RACGAP1 TSR1 TANC2 UBE2C PAFAH1B2 TNP1 MED21 SUPT7L GCLM CEMIP2 CREB5 RUNX2
FGF3 PHTF1 TAGLN3 SCGB1D2 AP4M1 FAM131A NFKBIB UIMC1 ZNF609 CAMK4 LYN OR2B6 PTPA PRM1 KCNH1 KIAA0040 PREP CACNA2D1 KIR2DS1 LCE2B GRHPR BAP1 PGD PLEKHH3 PHAF1
GGA3 FNDC8 KRT76 LRRC20 SCIN UBAP1 CLCN1 GPATCH1 CDCA8 CENPA GALC TYMS GPN2 GOLGB1 DPYSL4 TAF10 NPAS1 PIP5K1B PACC1 POSTN POLR1G NPY2R RAX MFAP3 RAN
